Screen: Cell-essential genes in HT-29
Species: Homo sapiens
Database: BioGRID ORCS
Description: Negative selection screen with the GECKOv2 library screened in the lentiGuide vector (HT-29 cells; STARS analysis at FDR < 10%).
Cells: HT-29 (Colonic Adenocarcinoma Cell Line)
Setup: Timecourse, 3 Weeks
Phenotype: cell proliferation
Library: GECKO v2 (CRISPRn, knockout, Cas9)
Format: Pool, negative selection
Genes scored: 2690
Analysis: STARS
Hit criterion: Score.2 (FDR) < 0.1
Study: Doench JG (2016), PMID 26780180

Hits (475):
PTPMT1, MYC, NUTF2, NOP16, BRF1, UBL5, WASHC1, LSM7, CCT4, UBE2I, SMU1, PMPCA, PHB1, KPNB1, CDC23, CHMP6, MIR1299, RPL7A, SF3B4, SF3A1, NRF1, AP2S1, FDPS, RPL13A, MIR6859-3,
MIR6859-2, MIR6859-1, GAPDH, CDC20, RPL3, BCL2L2-PABPN1, PABPN1, ASH2L, TRAPPC1, PSMA6, WDR82, RPS26, RPL32, EXOC7, RPL26, RFC5, SART3, MED8, GNB1L, RPS20, NCBP1, POLR2D, RNF20, SON, RPL17,
RPL37, RPS28, UBE2M, PRPF8, MTHFD1, UBA52, UPF1, NFS1, VARS1, HSPE1, PRPF19, AFG2B, TONSL, COPE, ISCA2, LONP1, EIF3D, PPP2CA, SYS1, TUBG1, RPS15A, PTPN23, LINC03124, CHMP2A, ATP6AP1,
MIR3135B, RPS19, RPS5, PSMD2, ST20, 100302165, SMC2, PDCD2, PHB2, SPDYE2B, RPS4X, LSM2, DDX21, PPAN, RPL28, SRP9, CENPW, PUF60, VCP, RBX1, VMA22, MRPL53, POLR3A, RPL15, CAD,
COG4, SFPQ, SPDYE5, ZNG1B, SCD, RPL13, DHX15, MCM5, MRPL13, PPP4C, RPL17-C18orf32, INTS10, GINS3, RPL23, SF3A2, YARS1, EIF6, ACO2, SPDYE2, RPL11, WDR74, UFD1, BIRC5, RPL34, INTS6,
SNRPF, TUT1, ELP5, DHDDS, ANAPC4, PSMB1, PRPF38B, NIP7, MIR5689, PNPT1, ATP6V0C, NVL, MIR7851, YJU2, MIR8078, PSMC4, RPLP0, MIR1268A, REXO1L1P, PSMD1, MIR3180-4, MIR4472-2, SRP54, RPS27, RPL39,
BCAS2, WDR12, RPL18, URB1, PLK1, PPAN-P2RY11, NAE1, KIF18A, LARS1, CRCP, RPL9, NIPBL, THAP1, TRMT112, CCT2, LSM11, CDC45, DUT, MIR4512, GUK1, ELP6, SUMO2, CEBPZ, NCAPG, MRPL38,
RPS29, RPL19, HSPA8, VPS72, PSMD4, ARMC7, AGAP5, UBA1, DCAF1, GET3, VPS28, PRIM2, PES1, PRPF38A, RPF2, MAK16, FAU, GNL2, TRA2B, FARSA, IPO11, SEC61A1, YARS2, ZNF573, BUB3,
USO1, MIR8086, CCT8, RPS15, EIF4A3, FNTB, PPRC1, IST1, GTF3C4, PSMB5, POLR1C, ELP3, PGD, CIAO2B, RUVBL2, RAB10, ETF1, TANGO6, 100302273, SNRPC, DHX33, FDX2, TOP2A, WDR43, TOMM22,
NUS1, MIR548I1, COPS4, POLR1H, PPIAL4A, PPIAL4C, NBPF11, SAP130, MRPS21, DDX41, MIR3134, GLE1, COPA, AFG2A, RSL24D1, NSMCE1, RSL1D1, GTF3C1, VPS33A, TCEANC, CENPL, NELFB, RUVBL1, GTF2H2C, GTF2H2,
RPL38, DTYMK, HARS1, RNMT, IARS1, TBL3, EIF3A, EIF1AX, CDC27, PGAM1, GINS4, SNAPC2, SPC24, LSM4, EEF2, NAA30, TCF7L2, RPL8, TKT, RPL30, NSL1, BRF2, NAA10, POTEH, POTEM,
HAUS3, INTS2, HSPA9, 102465752, RAE1, RPS11, RAB6A, AURKAIP1, SF1, GEMIN5, ZBTB7A, MCM2, DHPS, KARS1, TAMM41, FTSJ3, MED11, POLR3C, RTCB, DISP3, SCAP, 100616177, INTS9, EIF2B5, U2AF1,
CRKL, CSNK1A1, SKA1, MIR1233-1, MIR1233-2, EBNA1BP2, EIF1, MIR619, MRPL23, KLF5, HSD17B10, ENO1, SOD1, FBL, SLC31A2, LTV1, ISG20L2, CDCA8, DBR1, KANSL1, PSMB2, TAF1B, DCTN2, CSTF3, ALG2,
EIF2B2, TUBGCP4, OSGEP, MIR548AP, PDCD11, ZNG1A, ATP2A2, PSMB7, LSM8, RPS13, PKMYT1, LTB4R2, USP39, HYCC2, EXOSC5, SOD2, ALDOA, CDC16, INTS15, QARS1, CEP97, NOL8, AGAP6, SNU13, HJURP,
WDR33, GGTLC2, SLC7A6OS, POLR2C, SSU72, BUD31, MIR7975, CTDP1, RPA1, SSRP1, ZNF492, NUBP1, DDX42, EIF5, TSEN54, CENPN, SNAPC5, DARS1, RFC2, RPA2, GTF2H2C_2, SNRPA1, NLE1, NOTCH2NLA, NUP85,
UQCRC1, TPI1, TRAPPC11, PSMB3, PDE4DIP, RACK1, GEMIN4, RAN, BRAT1, RPS6, CENPI, HAUS7, NGDN, SMNDC1, PRPF4, TBC1D3F, POLR1E, SNRPD1, CEP85, TRNAU1AP, DHX8, GFER, PSMC6, GPHRA, GET4,
ATP6V1H, GLUD1, SGCA, EIF4G1, SPDYE6, PSMC5, WDHD1, H4C15, H4C14, FAM86B1, RBM17, RNF113A, IPO13, GTF2H3, TOE1, RPL5, PSMD7, ARPC4-TTLL3, RPA3, PSMC2, MIR548I3, RBM42, COPB2, EIF2S3, ST20-MTHFS,
DHX36, 100616427, DDX49, SF3B1, AIFM1, BARD1, DCAF13, RPL10, RNF13, IMP4, PRPF40A, LRR1, CDC5L, POTEG, EIF4A1, MIDEAS, FH, NEDD8, THOC1, ECD, RBM39, DDX39B, NUP93, SASS6, SRSF7,
TRIAP1, VPS45, SS18L2, NDOR1, GOLGA6A, POLR2K, 693151, RPS10, CCNA2, NBPF15, PWP2, RBM8A, TPT1, JTB, GTF3C5, INO80C, NPAT, ZNF468, POLR3E, PNKP, PELO, DAP3, RRP9, SUDS3, NOP2
